Phenytoin (sodium)_HS-578T
Homo sapiens, Harmonizome dataset Tahoe Therapeutics Tahoe 100M Perturbation Atlas

Phenytoin (sodium) perturbation in HS-578T cell line (Tahoe Therapeutics)

Set type: drug perturbation
Association: gene-drug perturbation associations by differential expression of gene following drug perturbation
Measurement: gene expression by RNA-seq

Increased expression (100):
- FN1 (fibronectin 1)
- NDRG1 (N-myc downstream regulated 1)
- MYH9 (myosin heavy chain 9)
- TRIO (trio Rho guanine nucleotide exchange factor)
- PLEC (plectin)
- FNDC3B (fibronectin type III domain containing 3B)
- COL6A3 (collagen type VI alpha 3 chain)
- VEGFA (vascular endothelial growth factor A)
- CXCL8 (C-X-C motif chemokine ligand 8)
- CD44 (CD44 molecule (IN blood group))
- SMAD3 (SMAD family member 3)
- ATP13A3 (ATPase 13A3)
- SLC39A14 (solute carrier family 39 member 14)
- KCNMA1 (potassium calcium-activated channel subfamily M alpha 1)
- FTH1 (ferritin heavy chain 1)
- TNIP1 (TNFAIP3 interacting protein 1)
- FAT1 (FAT atypical cadherin 1)
- HIVEP2 (HIVEP zinc finger 2)
- FLNA (filamin A)
- SLC6A6 (solute carrier family 6 member 6)
- ARRDC3 (arrestin domain containing 3)
- KLF7 (KLF transcription factor 7)
- SHB (SH2 domain containing adaptor protein B)
- DPYSL3 (dihydropyrimidinase like 3)
- EEF2 (eukaryotic translation elongation factor 2)
- CAMTA1 (calmodulin binding transcription activator 1)
- LOXL2 (lysyl oxidase like 2)
- ITGB1 (integrin subunit beta 1)
- SOD2 (superoxide dismutase 2)
- RERE (arginine-glutamic acid dipeptide repeats)
- CADM1 (cell adhesion molecule 1)
- SERPINE1 (serpin family E member 1)
- ELL2 (elongation factor for RNA polymerase II 2)
- LOC112694756 (uncharaterized LOC112694756)
- HSP90AB1 (heat shock protein 90 alpha family class B member 1)
- STAT1 (signal transducer and activator of transcription 1)
- YWHAQ (tyrosine 3-monooxygenase/tryptophan 5-monooxygenase activation protein theta)
- SPAG9 (sperm associated antigen 9)
- ICAM1 (intercellular adhesion molecule 1)
- ZMIZ1 (zinc finger MIZ-type containing 1)
- UBR5 (ubiquitin protein ligase E3 component n-recognin 5)
- RPL3 (ribosomal protein L3)
- HIPK2 (homeodomain interacting protein kinase 2)
- PTK2 (protein tyrosine kinase 2)
- BHLHE40 (basic helix-loop-helix family member e40)
- SPOCK1 (SPARC (osteonectin), cwcv and kazal like domains proteoglycan 1)
- MAP4K4 (mitogen-activated protein kinase kinase kinase kinase 4)
- ADAM17 (ADAM metallopeptidase domain 17)
- TFG (trafficking from ER to golgi regulator)
- NAV2 (neuron navigator 2)
- HSPA8 (heat shock protein family A (Hsp70) member 8)
- EGFR (epidermal growth factor receptor)
- ST3GAL1 (ST3 beta-galactoside alpha-2,3-sialyltransferase 1)
- NAMPT (nicotinamide phosphoribosyltransferase)
- PABPC1 (poly(A) binding protein cytoplasmic 1)
- SEPTIN9 (septin 9)
- NOTCH2 (notch receptor 2)
- PDE10A (phosphodiesterase 10A)
- HNRNPA2B1 (heterogeneous nuclear ribonucleoprotein A2/B1)
- MTSS1 (MTSS I-BAR domain containing 1)
- RASA2 (RAS p21 protein activator 2)
- EEF1A1 (eukaryotic translation elongation factor 1 alpha 1)
- ITGA5 (integrin subunit alpha 5)
- EIF4H (eukaryotic translation initiation factor 4H)
- TNFRSF10B (TNF receptor superfamily member 10b)
- IL6 (interleukin 6)
- TNS1 (tensin 1)
- ACTN4 (actinin alpha 4)
- SPTBN1 (spectrin beta, non-erythrocytic 1)
- SFPQ (splicing factor proline and glutamine rich)
- UBA6 (ubiquitin like modifier activating enzyme 6)
- DYNC1H1 (dynein cytoplasmic 1 heavy chain 1)
- KMT2E (lysine methyltransferase 2E (inactive))
- GRB10 (growth factor receptor bound protein 10)
- GOLGA4 (golgin A4)
- CABIN1 (calcineurin binding protein 1)
- NR3C1 (nuclear receptor subfamily 3 group C member 1)
- SLC7A2 (solute carrier family 7 member 2)
- PPP3CC (protein phosphatase 3 catalytic subunit gamma)
- CCNL1 (cyclin L1)
- CTNNA1 (catenin alpha 1)
- MICAL2 (microtubule associated monooxygenase, calponin and LIM domain containing 2)
- ADAM9 (ADAM metallopeptidase domain 9)
- CSF1 (colony stimulating factor 1)
- HOOK2 (hook microtubule tethering protein 2)
- OPTN (optineurin)
- SF3B1 (splicing factor 3b subunit 1)
- ATP2C1 (ATPase secretory pathway Ca2+ transporting 1)
- XPO1 (exportin 1)
- HNRNPM (heterogeneous nuclear ribonucleoprotein M)
- ELOVL5 (ELOVL fatty acid elongase 5)
- MGAT5 (alpha-1,6-mannosylglycoprotein 6-beta-N-acetylglucosaminyltransferase)
- PCBP2 (poly(rC) binding protein 2)
- CNOT12 (CCR4-NOT transcription complex subunit 12)
- PACSIN2 (protein kinase C and casein kinase substrate in neurons 2)
- UAP1 (UDP-N-acetylglucosamine pyrophosphorylase 1)
- ITPR3 (inositol 1,4,5-trisphosphate receptor type 3)
- ERRFI1 (ERBB receptor feedback inhibitor 1)
- RARB (retinoic acid receptor beta)
- ANKRD11 (ankyrin repeat domain 11)

Decreased expression (100):
- IGFBP3 (insulin like growth factor binding protein 3)
- VIM (vimentin)
- TIMP3 (TIMP metallopeptidase inhibitor 3)
- COL1A1 (collagen type I alpha 1 chain)
- TMSB10 (thymosin beta 10)
- SPARC (secreted protein acidic and cysteine rich)
- MT2A (metallothionein 2A)
- COL1A2 (collagen type I alpha 2 chain)
- HSP90B1 (heat shock protein 90 beta family member 1)
- PTMA (prothymosin alpha)
- PSD3 (pleckstrin and Sec7 domain containing 3)
- GAPDH (glyceraldehyde-3-phosphate dehydrogenase)
- ADAMTS6 (ADAM metallopeptidase with thrombospondin type 1 motif 6)
- FTL (ferritin light chain)
- NKAIN3 (sodium/potassium transporting ATPase interacting 3)
- ZBTB20 (zinc finger and BTB domain containing 20)
- FBN1 (fibrillin 1)
- LOX (lysyl oxidase)
- GBE1 (1,4-alpha-glucan branching enzyme 1)
- CANX (calnexin)
- TPM4 (tropomyosin 4)
- TGFBI (transforming growth factor beta induced)
- ENO1 (enolase 1)
- TMEM158 (transmembrane protein 158)
- HSPA5 (heat shock protein family A (Hsp70) member 5)
- VCAN (versican)
- TRPS1 (transcriptional repressor GATA binding 1)
- HMGA2 (high mobility group AT-hook 2)
- ASPH (aspartate beta-hydroxylase)
- LIMS1 (LIM zinc finger domain containing 1)
- RPL35A (ribosomal protein L35a)
- STC1 (stanniocalcin 1)
- DPYD (dihydropyrimidine dehydrogenase)
- HLA-B (major histocompatibility complex, class I, B)
- RPS8 (ribosomal protein S8)
- EGR1 (early growth response 1)
- ACTG1 (actin gamma 1)
- B2M (beta-2-microglobulin)
- SERPINE2 (serpin family E member 2)
- CAVIN1 (caveolae associated protein 1)
- IER3 (immediate early response 3)
- LGALS1 (galectin 1)
- MAP1B (microtubule associated protein 1B)
- S100A6 (S100 calcium binding protein A6)
- S100A9 (S100 calcium binding protein A9)
- COL3A1 (collagen type III alpha 1 chain)
- LMAN1 (lectin, mannose binding 1)
- CLMP (CXADR like cell adhesion molecule)
- MARCKS (myristoylated alanine rich protein kinase C substrate)
- ABI3BP (ABI family member 3 binding protein)
- PLOD2 (procollagen-lysine,2-oxoglutarate 5-dioxygenase 2)
- TM4SF1 (transmembrane 4 L six family member 1)
- RRBP1 (ribosome binding protein 1)
- P4HA2 (prolyl 4-hydroxylase subunit alpha 2)
- SLC38A2 (solute carrier family 38 member 2)
- DCBLD2 (discoidin, CUB and LCCL domain containing 2)
- LTBP1 (latent transforming growth factor beta binding protein 1)
- CALD1 (caldesmon 1)
- TPT1 (tumor protein, translationally-controlled 1)
- RPS19 (ribosomal protein S19)
- PDE4D (phosphodiesterase 4D)
- EIF1 (eukaryotic translation initiation factor 1)
- PGK1 (phosphoglycerate kinase 1)
- RPL23 (ribosomal protein L23)
- MTDH (metadherin)
- IFITM3 (interferon induced transmembrane protein 3)
- OXR1 (oxidation resistance 1)
- ZFPM2 (zinc finger protein, FOG family member 2)
- IFI6 (interferon alpha inducible protein 6)
- PDE3A (phosphodiesterase 3A)
- ITPR2 (inositol 1,4,5-trisphosphate receptor type 2)
- ITPR1 (inositol 1,4,5-trisphosphate receptor type 1)
- CNTN5 (contactin 5)
- RPL12 (ribosomal protein L12)
- DST (dystonin)
- S100A10 (S100 calcium binding protein A10)
- RPL19 (ribosomal protein L19)
- GLIS3 (GLIS family zinc finger 3)
- RPL34 (ribosomal protein L34)
- RBMS3 (RNA binding motif single stranded interacting protein 3)
- CST3 (cystatin C)
- EIF4G3 (eukaryotic translation initiation factor 4 gamma 3)
- CHD9 (chromodomain helicase DNA binding protein 9)
- NEK10 (NIMA related kinase 10)
- H1-0 (H1.0 linker histone)
- RPS6 (ribosomal protein S6)
- SORBS2 (sorbin and SH3 domain containing 2)
- SPDYA (speedy/RINGO cell cycle regulator family member A)
- IGFBP7 (insulin like growth factor binding protein 7)
- SOX4 (SRY-box transcription factor 4)
- PRELID2 (PRELI domain containing 2)
- SEMA5A (semaphorin 5A)
- MYO9A (myosin IXA)
- MBNL1 (muscleblind like splicing regulator 1)
- JUN (Jun proto-oncogene, AP-1 transcription factor subunit)
- LAMB3 (laminin subunit beta 3)
- WASF2 (WASP family member 2)
- FAM162A (family with sequence similarity 162 member A)
- TTC3 (tetratricopeptide repeat domain 3)
- EBF1 (EBF transcription factor 1)
